Gene list: BRD-K05509844
Species: Homo sapiens
Database: Harmonizome dataset LINCS L1000 CMAP Chemical Perturbation Consensus Signatures
Set type: small molecule perturbation
Association: gene-small molecule associations by differential expression of gene following small molecule perturbation
Measurement: gene expression by L1000 assay

Increased expression (315):
PEPD, EPHB4, CENPBD2P, SNRPD3, MCAT, PTPRK, GRM2, RLBP1, POLD1, ANGPT4, RAB30, CABIN1, LHX2, PKMYT1, PRR11, POLR2D, TRPM8, DNMT3L, MCHR1, PGPEP1, GUSBP3, DCXR, RFNG, ALX4, SMARCB1,
CPNE6, ADAM11, NOC4L, P2RX2, IRX4, GPS1, CEBPA, SIRPA, GGT1, TXN2, H1-3, TGM4, KCNE1, PDE11A, EMC9, RPUSD2, COQ8B, UTF1, CUX2, UBQLN4, MRPS11, CEND1, SNCB, FAM76A, FANCC,
CA5BP1, HTR1A, TLX3, CA5A, TRABD, TTLL12, ABCB8, PPP1R2C, LENEP, TP53AIP1, FKBP8, ABO, PYCR3, ATAD5, PIDD1, ST8SIA2, GFUS, PPCDC, BFSP2, COPE, H1-4, CTAGE11P, CYB561D2, ATP8B1, ADRA2B,
RNF2, ZBTB48, CALML5, WNT1, CBX8, WNT5B, HRK, DDT, CBY1, WWC1, SCN8A, ZNF215, SIM2, CD37, OSBP2, CD300C, OR10C1, THOC5, CACNB1, COQ6, CELSR3, BTNL2, SPECC1L, JMJD4, KHK,
PSPN, MBD3, REX1BD, GIP, KLK15, FBXL18, DOT1L, UBE2O, EXOSC4, PCIF1, CYP4F2, MAP3K10, ASGR2, TKFC, PES1, NUDT2, LRRC3, FAM120C, NCAPH2, POLM, KCTD15, BTNL8, BLM, RRP7A, FASN,
FBXO41, SEC14L2, GID8, MYBPC1, GCAT, MAPK11, MZF1, MMP11, ZGPAT, TPI1, TTLL4, PHKA1, CNNM1, PRKCE, GPC5, SCN2A, CAMK4, GAS2L1, POLR2F, SLC25A10, MAPKAPK3, KRT85, ARHGDIA, OR3A1, SEC14L4,
SFXN1, CCT8, THAP7, MRPL58, MYCNOS, REG1A, MTSS2, TUBB4A, SLC2A11, BRME1, SPPL2B, ABCD1, TPRA1, CNNM3, BCAS4, CRYBA1, HSPBP1, GUCY2D, EFNA4, SLITRK2, TBX1, SSX2IP, LRTM1, VAPB, PPDPF,
SLC4A3, POP1, TRMT2A, PAX3, TEDC2, DPEP2, MAPT, H1-1, CREB3, DOCK3, CACNG2, GNMT, CIAO3, LYL1, HSF4, BRCA1, TRIM46, WNT16, TUB, LANCL2, ZFP36L1, TYROBP, ZNF669, SMU1, PPIB,
MEGF6, FOXB1, ZSCAN12, TAB1, TIMM10, PRAMEF11, EDC3, ZMAT5, CACNG1, RIN3, MLN, RAD54L2, MYO9B, ATP5F1D, PLEKHO1, LSP1, ANTKMT, ADRM1, GUCY1B2, BET1L, AP4M1, MYBL2, SLC25A22, PAX7, PTPA,
FBXL6, ACOT7, RANGAP1, EPB41, SLC12A5, LMF2, ARMC7, OGFR, PREB, C8G, GTF2A1, CDCA3, BHMT, CHKB, HTR4, GFRA2, FSD1, PLEKHH3, H4C7, ZNF79, BAIAP3, CPLANE2, GAL3ST1, TERT, ZC3H3,
ADGRB2, SDS, FTCD, SPMAP2, FOXK2, POLR1B, FAM234B, PITPNB, CD44, SDHAF1, EPCIP, ORAI2, GRIN2D, CDT1, LINC00474, GRIN1, LY6E, CACNA1E, BAK1, DOK3, NKX3-2, DRG1, BCKDK, SEC14L1P1, PXMP4,
OAZ3, DBF4B, MUSK, ZNF343, NUP214, ZNF16, SLC25A6, PON1, VAX2, NCS1, KLHL1, COX6A2, FAABTP, CADM4, HOXA6, RXRG, SULT1B1, UBE2G2, RPE65, RHOG, TMEM147-AS1, GPX4, GPRASP3, HMOX1, CRYBB2,
THOP1, NINL, KCNA2, GPLD1, ANGPTL4, SIGLEC9, ARMC6, AEBP1, TACO1, FAM215A, NOL12, RPL10, RXFP3, GRIN2C, SDC1

Decreased expression (176):
CLASRP, DYNC1LI2, STX18, MSL3, KMT5B, H2BC12, IL6, MAP3K8, PLCB4, ARID4A, COL14A1, LY75, SLC39A8, LAMC2, TFPI, TFF3, MBOAT2, RNLS, LAMA3, PDGFRA, STK17A, CNKSR1, CH25H, PIGG, GUCY1A2,
SEPTIN11, KIF2A, MAVS, FBXL4, CDYL, BDH1, CRTAP, ZBTB43, TCFL5, EGFL6, FOXO4, EXOC2, SLAMF8, ANAPC5, ERCC5, GNG11, PPP2R2A, HIF1A, CHST2, PLAGL2, TAP2, MPPE1, ACSL5, TOB2, PDE1A,
INTS9, PHTF1, VCL, MFHAS1, RNF4, PTP4A2, PHKB, BTN3A3, BACE1, SETBP1, IL7, PIGK, PTGDR, ACAD8, SNAPC1, C9orf78, OLFML3, SMC3, BTN3A2, SMURF1, SELP, PRRG1, UFL1, ALDH6A1, CCL13,
MAEA, SRPRA, AIFM1, TSC22D1, RBBP7, TTC28, TAC3, TXK, PPP3CC, KCTD7, SPART, BBS1, TRIM44, SPRY1, MARK1, CLDN16, STK26, PTPN2, MAP4K3, ERLIN2, MTHFD2, DFFB, F13A1, MAN1A1, ADD3,
NFS1, LEPROTL1, ADD1, SERPINB1, MMP8, CDC50A, RDH8, PLAUR, BTN3A1, VGLL3, PRKCQ, ADAMTS1, CSF1, IQCC, MSANTD2, OXSR1, NAA15, UNC13A, GIMAP5, SCML2, NPY5R, PLCD1, IDO1, MOSPD2, EMC2,
WNT2, MANEA, PER3, FAM107A, CYTIP, TBX2, HEY2, HEG1, CHRDL1, ARHGAP1, GCNT1, TENM4, PAPPA2, ARHGEF7, KIN, TSFM, P2RY14, NME7, IPCEF1, GPKOW, ELF4, MEX3C, CEACAM5, RALBP1, LAPTM4B,
PPP2CB, WDR77, VPREB1, SORBS2, TNPO3, SSX1, PDZD7, ASCL1, GNA11, PZP, CEP162, KCNA10, SOX17, HIGD1B, SIK2, P2RX4, YES1, EZH2, FOXA2, UXT, IST1, SLC20A1, CD46, FAXDC2, IRF1,
GP5
